# Adaptavir

Organism: Homo sapiens
Source: Enrichr library LINCS L1000 Chem Pert Consensus Sigs
Set type: genes differentially expressed after treatment with a drug or compound
Resource: https://maayanlab.cloud/sigcom-lincs/#/Download

Up-regulated or higher (248):
ABLIM1, ACTN1, ADAM9, ADGRF5, ADGRG2, AHSP, AKAP8, ALDH5A1, ALDH7A1, ANAPC5, ANGPT2, ANOS1, AOPEP, APEX1, APOLD1, ARHGDIB, ARPC5L, ASS1, ATF3, BAG3, BAMBI, BMP4, BTG2, CA2, CARD10,
CCND2, CCR7, CD248, CD36, CD93, CDH5, CDK14, CEACAM1, CENPE, CHIC2, CHMP6, CHST15, CLEC2D, CLTB, COL15A1, COL1A2, COL5A2, COQ8A, CPSF6, CRABP1, CRYBG1, CSF2RB, CST7, CSTA, CTSG,
CYBB, DCHS1, DDOST, DHDDS, DMAC2L, DNAJA3, DUSP5, DYSF, EDNRA, EDNRB, EFNB2, EIF5, EIF5A, ELANE, ELP1, EMX2, EPN2, ETS1, F3, FABP4, FGF13, FGFR1, FILIP1L, FNDC3B, FUT1,
FUT8, GAL, GJA1, GPR183, GRN, GZMK, HBB, HBD, HCLS1, HMBS, HOPX, HOXA5, HOXB6, HSPB8, IARS2, IGFBP2, IL2RB, INPP5F, IRAK1, IRS2, JAG1, KANK1, LAMA4, LAPTM4B, LAPTM5,
LMNB1, LMO2, LOXL2, LRRC17, LRRN3, LYN, MALT1, MAOB, MAP4K4, MATN2, MCL1, MEIS2, MFAP2, MGP, MMP2, MPZL2, MRTO4, MSH2, MT1F, MT1X, MTCL1, MTUS1, MYBPC1, MYOF, NCF4,
NEDD9, NES, NLRP2, NOLC1, NR2F1, NR4A2, NT5DC2, NUDT4, OLIG2, OSR2, PALMD, PBX1, PCNA, PCSK5, PDCD4, PDE4B, PDE8B, PDGFD, PEG10, PELI1, PF4, PFKFB3, PFKM, PHLDA1, PIK3C2B,
PLA2G4C, PLAAT3, PLCB1, PLEKHM1, PLIN2, PLLP, POLR3E, POLR3G, PPBP, PPP1R16B, PRG2, PRKCQ, PRUNE2, PSMD5, PTPRE, PTPRN2, PTPRZ1, PXN, PYGM, RAB11FIP1, RAD23B, RASSF2, RBM3, RBMS1, RGCC,
RGS1, RGS5, RHOBTB3, RPL10, RPS4Y1, RPS6KA1, RRP12, RRP1B, SAMD4A, SCGB2A1, SEC14L1, SEMA5A, SERPINH1, SFPQ, SGK1, SIK1, SIRT3, SLC24A3, SLC2A5, SLC6A3, SLC7A5, SNAP23, SNAP25, SNX7, SOCS1,
SORL1, SPARCL1, SPINK2, SPON2, SPRY1, SPRY2, SPRY4, STAB1, STK10, STXBP6, SUPV3L1, SUV39H1, SWAP70, TACSTD2, TAOK3, TARBP1, TBX3, TCF4, TCTN1, TFAP2C, TGFB1, TIGAR, TMEM100, TMEM204, TMPRSS3,
TMX1, TNKS2, TRIB2, TRIM14, TRIM22, TRIM8, TSPAN12, TSPAN13, TUBB6, TYMS, VWF, WDR45B, WT1, XBP1, XCL1, XYLT1, ZDHHC13, ZEB1, ZFP36, ZMYM2, ZMYND8, ZNF185, ZNF267

Down-regulated or lower (239):
ANXA4 COMP CYBRD1 PFKP FABP1 TFAP2A LUM CAPNS1 PANK3 KRT19 TM4SF1 ZMIZ1 MDFIC NR3C1 PLD3 OGDHL NDRG1 IDH2 CRBN ID4 FAM171A1 KLHL21 MMP9 MAGEA6 LAMP3
TSPAN4 LEPR SORBS2 SELL PIEZO1 ATP6V0E2 CADM1 MAOA SQOR CCL18 CXCL3 HACD1 RBP4 ACE2 CD99 AKT3 DPYD SS18L1 MAFB GPRC5A ENPP1 NUPR1 IRAK3 TDRD7 MAP2K5
SDC2 DYNLRB1 RPA3 RBKS NEDD4L WASF3 OPHN1 ATP5MF CCNG2 MFGE8 CDH2 ANG ACVR2A CDC34 SGCB PRELP ATP5F1E DNTT FAM117A DCUN1D4 PITX1 CHL1 CKB CXCL2 PMEPA1
MAGEA12 ITGAE HP SH3TC1 C3 DSP LGALS2 MS4A6A COX7A2 KIDINS220 SATB2 TRIM2 ST3GAL5 ATP5F1D PRAME FZD7 CPVL HPCAL1 STX1A FXYD2 CSRP1 THBS1 MTF2 SDC4 IGHMBP2
AFTPH FNBP1L NBPF10 LRIF1 COBL CD1B EREG DHCR24 SERPINI1 DBN1 RPL36 TBC1D1 DNAJC1 DEFB1 UQCRQ ZDHHC11 RCAN1 MCOLN1 GLUL CXCL8 CD1D TNIP1 HNMT NKX3-1 GPI
PPDPF ARHGEF18 FGL2 DPEP1 MUC5B ADD3 TPRKB FGF9 VDR LIN37 GAS6 DCK TYMP FAM8A1 AREG BSG VCAM1 PRSS21 CAST MBOAT2 FRZB SLC1A1 FUCA1 STK38L WASL
COL14A1 PLEKHJ1 ASAP2 TNFAIP3 UGT2B28 MET MAGEA3 MAP1B SRC IQGAP1 CLIC4 TXNL4B CCDC92 SLC25A24 FBXL2 AQP3 RRS1 GNAS GGH RCBTB2 ENO2 S100A10 RHCG STK26 E2F2
CDC42EP3 POLR2L MZT2A KLHL24 RRAS NUDT11 ZNF91 EFNA1 EPHX1 CHI3L2 CD1E STEAP1 DPM3 SCAND1 ATP6V1D FGFR4 PDZRN3 ACAT1 CFB SLCO4A1 PHYH ADI1 BRD2 MSMO1 TOX3
SERPINA1 TBCB TNFRSF11B TLE5 ANO10 NTS S100A2 VEGFC CCL20 PELI2 TSPAN7 PENK SLC6A15 MICA TSPYL5 COX6B1 NRN1 VIM TGM2 GPNMB CLIP3 CYBA CSTB FN1 PID1
LZTFL1 FLNB GSE1 NCOA6 PAK1 KYNU ISG20 CHI3L1 HLA-DQA1 CEACAM5 KRAS CXCL1 CAPG POLR2I
